Hepg2 Estradiol Estrogen Agonist GSE112983 3
Homo sapiens, Enrichr library RNAseq Automatic GEO Signatures Human

Study: GSE112983
Set type: genes differentially expressed between conditions of a GEO RNA-seq study

Up-regulated or higher (250):
FN1, SLC9D1, WDR45, FNDC4, SCD, LIPG, MOCOS, IVNS1ABP, HKDC1, SQSTM1, KIF3C, MGST1, SSR3, DUSP5, TSKU, MSTO1, ACTG1, PRSS8, SLC3A2, PLEKHH2, GFPT1, SAT1, ARRDC3, NAV2, TMSB10,
TAGLN, AGR2, OSCAR, LONP1, TIMP1, ISCU, STT3A, MTDH, AOX1, AIFM2, PREB, HSPA5, ADM2, N4BP2, ALDH1L2, AQP3, ABCC3, STX3, CLPTM1L, FNDC3A, KLHDC7B, PIP4K2C, RAI14, CYP19A1, RNF213,
HID1, LURAP1L, IARS1, SSR4, SRPRB, KCNMB3, SERP1, CNDP2, TSPAN7, SLC35F6, SLC40A1, TMEM120A, SHC1, GCLC, SDF2L1, GDF15, SEC24D, SLFN5, FTH1, SSR1, MAP1B, SLC16A6, ESYT1, ACACA, SLC22A15,
DNAJC3, GHITM, NUCB2, HYOU1, ACAD11, NOS3, ITPR3, SPIRE1, TRPV2, LGALS3, ITGA2, MANF, SLC20A1, DNAJB11, PALLD, MYOM3, SETX, EMILIN1, JAG1, DYNC1H1, ARFGEF3, CYP51A1, SEC61A1, FICD, NES,
SLC33A1, TTL, S100P, RNASEH1, WARS1, PABPC1L, SLC17A2, AKR1C2, S100A16, ARG2, TMED7, IL32, PTPN3, GTPBP2, LRP10, IDE, STK39, SYVN1, C5AR1, JMJD4, ABCC2, BCL2L2, CPEB4, ERN1, ENPP1,
SEL1L3, RBM47, TMEM198, DERL2, DYNC2H1, SEC23B, LPIN1, HM13, CYP24A1, CYP4F11, AAK1, ACSL3, MARF1, GK, ASPH, MSANTD3-TMEFF1, GPAT3, ODC1, RP1-152L7.5, ABLIM3, AGO2, RBM24, BIRC6, CPLX2, ZFAND2A,
SLC30A7, PLCB1, LPIN2, SERPINE1, ERO1B, DNAJB9, HSPA9, UCP2, SESTD1, TRAM1, SMIM14, PDLIM5, TMC7, F2RL1, HMGCS1, G6PD, FST, ATP6V0A2, IBTK, CKAP4, CTSB, CSGALNACT2, MDN1, FLNB, ATP2A2,
SPTBN1, TTC17, PLCD3, GGA2, ST6GALNAC4, UBR4, AKR1B10, MSMO1, GCLM, GAB2, PDLIM3, ABHD4, LRP8, CBX5, SYNE1, ABCB4, FADS3, AKR1C1, UGDH, STARD4, DNAJC10, EGFR, CDKN2B, SRXN1, GPCPD1,
HERPUD1, ERLEC1, LAMP3, DST, RHOQ, AKAP12, BPIFB2, SPCS3, NQO1, PLA2G12A, SFN, DBNDD1, SPATA31H1, SPP1, VAT1, MDM2, MEI1, AKR1C3, ABCA5, SLC7A11, MTHFD1L, EDEM1, SLC25A39, DEPP1, SLC38A1,
IGFBP1, TXNRD1, BAIAP2L1, DHCR7, PGM3, CCPG1, SLC35B1, MOSPD1, LDLR, NABP1, IL6R, KLF6, CAPN2, MAOA, TMC6, SEC63, ITIH3, KYNU, CTC1, ALDH1L1, RAB27A, SEL1L, RASD1, HSPA13, FLNA

Down-regulated or lower (250):
CCNA2, AKIRIN1, CDCA2, PCYOX1, NFKBIA, SERPINA3, KIF2C, SERPIND1, CDCA4, CCNF, CDCA8, SLC5A9, SLC2A3, SACK1D, C5orf15, CHST13, NOTUM, BUB1, LYZ, SORT1, ZWINT, NASP, SMLR1, TFDP1, CNP,
MT-CYB, ACTN4, PRR11, FGA, COL18A1, TACC3, MATN3, FREM1, TGFBR2, MYBL2, GGH, ANPEP, BRIP1, RRM2, TYMS, SOAT2, PCTP, VIL1, HJURP, CPB2, ENC1, AJUBA, PPM1H, GLDC, ABCA1,
MT-ATP6, KIFC1, CDCA5, CCL20, GINS2, LDHA, DGAT2, MCM5, NT5E, TESC, ACSM2B, MELK, TPX2, HMGN3, PLPP3, MT-CO2, MCM2, RAD51AP1, C4BPA, SLC16A10, MT-ND5, A2M, DCDC2, SMC4, RNF43,
SKA1, EXO1, SERPINF1, E2F7, CFI, CHEK1, APOC3, H1-10, VSNL1, TGFBR3, ENPP2, SERPINI1, SKP2, CP, TRIM24, CDC20, RFC3, SERPINF2, RMI2, SORBS2, WASF3, SPAG5, ICAM1, CRLF1, AFP,
GSN, ECT2, KIF20B, MT-ND2, TUBB, NET1, CDC25C, AGT, PLOD2, CST3, CKS2, SERPINA5, DGAT1, LGR5, NKD1, UHRF1, NID1, KIF11, GPX2, SMC2, PEG10, SMIM3, ANLN, TTR, CENPU,
CHKA, PGC, CKAP2L, ODAM, PLEKHB1, HMGA2, MBNL3, FMO5, DIO1, PCNA, BCAM, KIF22, FGG, CENPA, DTL, KIF23, MYLK, SPTLC3, SSC4D, SLC6A4, ERP27, SORBS1, NDC80, MT-CO1, HEPACAM,
NEK2, CIP2A, BUB1B, HS6ST1, TKFC, PLK1, MT-CO3, SNX5, CCNB1, NEDD9, ARL6IP1, MCM4, ALDH18A1, KIF20A, NUSAP1, KLB, CENPF, KIF15, H2AZ1, FCGRT, PTTG1, PTK7, PAPSS1, CDK1, SOX9,
AKR1D1, UGT1A1, PLPPR1, PCYT1B, SERPINA6, DHRS2, NCAPH, C1orf115, AURKA, FAM3B, CKAP2, CENPE, SMO, MTRNR2L8, NUF2, VWA1, CEACAM1, RAB17, PRC1, STMN1, CDC42EP4, CHST9, NCAPD2, LMNB1, NCAPG,
GTSE1, PROS1, MT-ND3, RACGAP1, H2AX, UGT2B10, HP, ATAD2, TF, GINS1, ARHGAP18, HHEX, SLC13A3, CX3CL1, TOP2A, CLU, SPARC, CD74, SERPINA1, TTK, SLC6A14, ARHGAP11A, APOA1, SERPINA7, BIRC5,
ASF1B, TNFRSF19, SP5, APOH, MTND2P28, HMMR, CCNB2, MT-ND4, PBK, PCLAF, PEBP1, MCM7, MAGED1, LPAR6, MKI67, MMP15, FGFR3, IGDCC3, HMGB2, KIF4A, DGKK, MT-ND4L, ANTXR1, TK1, TENT5A
